Organism: Homo sapiens
Source: Harmonizome dataset Tahoe Therapeutics Tahoe 100M Perturbation Atlas
Set type: drug perturbation
Association: gene-drug perturbation associations by differential expression of gene following drug perturbation
Measurement: gene expression by RNA-seq

Increased expression (100):
- PLEC (plectin)
- NDRG1 (N-myc downstream regulated 1)
- BHLHE40 (basic helix-loop-helix family member e40)
- GRB10 (growth factor receptor bound protein 10)
- TNIP1 (TNFAIP3 interacting protein 1)
- MYH9 (myosin heavy chain 9)
- FLNB (filamin B)
- IGFBP3 (insulin like growth factor binding protein 3)
- ANXA2 (annexin A2)
- ANKRD11 (ankyrin repeat domain 11)
- KRT18 (keratin 18)
- NAV2 (neuron navigator 2)
- ACTG1 (actin gamma 1)
- AHNAK2 (AHNAK nucleoprotein 2)
- SHB (SH2 domain containing adaptor protein B)
- PTPRJ (protein tyrosine phosphatase receptor type J)
- FLNA (filamin A)
- TRIO (trio Rho guanine nucleotide exchange factor)
- HNRNPA1 (heterogeneous nuclear ribonucleoprotein A1)
- VEGFA (vascular endothelial growth factor A)
- MACF1 (microtubule actin crosslinking factor 1)
- KLF6 (KLF transcription factor 6)
- PHLDB2 (pleckstrin homology like domain family B member 2)
- PTPRF (protein tyrosine phosphatase receptor type F)
- MED15 (mediator complex subunit 15)
- UBA6 (ubiquitin like modifier activating enzyme 6)
- FMNL2 (formin like 2)
- UPP1 (uridine phosphorylase 1)
- KCNMA1 (potassium calcium-activated channel subfamily M alpha 1)
- THSD4 (thrombospondin type 1 domain containing 4)
- MINK1 (misshapen like kinase 1)
- NONO (non-POU domain containing octamer binding)
- HUWE1 (HECT, UBA and WWE domain containing E3 ubiquitin protein ligase 1)
- RND3 (Rho family GTPase 3)
- PABPC1 (poly(A) binding protein cytoplasmic 1)
- RNF213 (ring finger protein 213)
- MSN (moesin)
- RPL3 (ribosomal protein L3)
- KCTD9 (potassium channel tetramerization domain containing 9)
- LENG8 (leukocyte receptor cluster member 8)
- ABTB3 (ankyrin repeat and BTB domain containing 3)
- SMTN (smoothelin)
- SREBF2 (sterol regulatory element binding transcription factor 2)
- SFTPA2 (surfactant protein A2)
- RAD23B (RAD23 nucleotide excision repair protein B)
- LAMC2 (laminin subunit gamma 2)
- SPTBN1 (spectrin beta, non-erythrocytic 1)
- SF3B1 (splicing factor 3b subunit 1)
- TNS1 (tensin 1)
- PNN (pinin, desmosome associated protein)
- TBC1D22A (TBC1 domain family member 22A)
- SHANK2 (SH3 and multiple ankyrin repeat domains 2)
- AGO2 (argonaute RISC catalytic component 2)
- KCMF1 (potassium channel modulatory factor 1)
- RASA2 (RAS p21 protein activator 2)
- DAPK1 (death associated protein kinase 1)
- LAMB3 (laminin subunit beta 3)
- ANXA5 (annexin A5)
- NFAT5 (nuclear factor of activated T cells 5)
- ARHGAP5 (Rho GTPase activating protein 5)
- C1D (C1D nuclear receptor corepressor)
- MSI2 (musashi RNA binding protein 2)
- MICAL2 (microtubule associated monooxygenase, calponin and LIM domain containing 2)
- CTBP2 (C-terminal binding protein 2)
- EEF2 (eukaryotic translation elongation factor 2)
- ACTN1 (actinin alpha 1)
- ABTB2 (ankyrin repeat and BTB domain containing 2)
- RAB7A (RAB7A, member RAS oncogene family)
- PDLIM5 (PDZ and LIM domain 5)
- ERGIC1 (endoplasmic reticulum-golgi intermediate compartment 1)
- WAC (WW domain containing adaptor with coiled-coil)
- EFHD2 (EF-hand domain family member D2)
- BACE2 (beta-secretase 2)
- RPS10 (ribosomal protein S10)
- DENND1A (DENN domain containing 1A)
- PPP2R2C (protein phosphatase 2 regulatory subunit Bgamma)
- PPP6R3 (protein phosphatase 6 regulatory subunit 3)
- ADAM17 (ADAM metallopeptidase domain 17)
- GNPDA1 (glucosamine-6-phosphate deaminase 1)
- PPP1R15A (protein phosphatase 1 regulatory subunit 15A)
- PAQR5 (progestin and adipoQ receptor family member 5)
- TAF15 (TATA-box binding protein associated factor 15)
- EIF3E (eukaryotic translation initiation factor 3 subunit E)
- NCOR2 (nuclear receptor corepressor 2)
- ITPR3 (inositol 1,4,5-trisphosphate receptor type 3)
- ZMIZ1 (zinc finger MIZ-type containing 1)
- ERRFI1 (ERBB receptor feedback inhibitor 1)
- KLC1 (kinesin light chain 1)
- FRMD6 (FERM domain containing 6)
- YBX1 (Y-box binding protein 1)
- SEPTIN2 (septin 2)
- NEDD4L (NEDD4 like E3 ubiquitin protein ligase)
- BCL2L1 (BCL2 like 1)
- WDR43 (WD repeat domain 43)
- KIRREL3 (kirre like nephrin family adhesion molecule 3)
- PALM2AKAP2 (PALM2 and AKAP2 fusion)
- PLEKHA7 (pleckstrin homology domain containing A7)
- ADAR (adenosine deaminase RNA specific)
- TCOF1 (treacle ribosome biogenesis factor 1)
- ATP13A3 (ATPase 13A3)

Decreased expression (100):
- GAPDH (glyceraldehyde-3-phosphate dehydrogenase)
- UBC (ubiquitin C)
- VIM (vimentin)
- PDE4D (phosphodiesterase 4D)
- MT2A (metallothionein 2A)
- TMSB10 (thymosin beta 10)
- RPS27A (ribosomal protein S27a)
- HSP90AB1 (heat shock protein 90 alpha family class B member 1)
- ASPH (aspartate beta-hydroxylase)
- LDHA (lactate dehydrogenase A)
- PCBP2 (poly(rC) binding protein 2)
- MT1X (metallothionein 1X)
- NPM1 (nucleophosmin 1)
- TOP2A (DNA topoisomerase II alpha)
- TXNRD1 (thioredoxin reductase 1)
- TM4SF1 (transmembrane 4 L six family member 1)
- CYP24A1 (cytochrome P450 family 24 subfamily A member 1)
- ENO1 (enolase 1)
- AHNAK (AHNAK nucleoprotein)
- AKAP12 (A-kinase anchoring protein 12)
- PLOD2 (procollagen-lysine,2-oxoglutarate 5-dioxygenase 2)
- FNDC3B (fibronectin type III domain containing 3B)
- KYNU (kynureninase)
- RPS16 (ribosomal protein S16)
- SERPINE1 (serpin family E member 1)
- RPLP1 (ribosomal protein lateral stalk subunit P1)
- TBC1D8 (TBC1 domain family member 8)
- ARL6IP1 (ARL6 interacting reticulophagy regulator 1)
- RPL4 (ribosomal protein L4)
- RTN4 (reticulon 4)
- FTL (ferritin light chain)
- IMMP2L (inner mitochondrial membrane peptidase subunit 2)
- RPS24 (ribosomal protein S24)
- ATP1B1 (ATPase Na+/K+ transporting subunit beta 1)
- RPL23 (ribosomal protein L23)
- CA12 (carbonic anhydrase 12)
- PKM (pyruvate kinase M1/2)
- RPS19 (ribosomal protein S19)
- ARHGAP26 (Rho GTPase activating protein 26)
- S100A6 (S100 calcium binding protein A6)
- EIF4A1 (eukaryotic translation initiation factor 4A1)
- NAP1L1 (nucleosome assembly protein 1 like 1)
- STAT1 (signal transducer and activator of transcription 1)
- RPS6 (ribosomal protein S6)
- PTGS2 (prostaglandin-endoperoxide synthase 2)
- VMP1 (vacuole membrane protein 1)
- NCOA7 (nuclear receptor coactivator 7)
- COXFA4L3 (cytochrome c oxidase associated subunit FA4L3)
- PDE10A (phosphodiesterase 10A)
- RPLP2 (ribosomal protein lateral stalk subunit P2)
- BASP1 (brain abundant membrane attached signal protein 1)
- GRAMD1B (GRAM domain containing 1B)
- CENPF (centromere protein F)
- NAMPT (nicotinamide phosphoribosyltransferase)
- CMIP (c-Maf inducing protein)
- RPL28 (ribosomal protein L28)
- NUCKS1 (nuclear casein kinase and cyclin dependent kinase substrate 1)
- MCL1 (MCL1 apoptosis regulator, BCL2 family member)
- RPS5 (ribosomal protein S5)
- GPRC5A (G protein-coupled receptor class C group 5 member A)
- AXL (AXL receptor tyrosine kinase)
- HSP90AA1 (heat shock protein 90 alpha family class A member 1)
- POTEF (POTE ankyrin domain family member F)
- FAM107B (family with sequence similarity 107 member B)
- CTNNA1 (catenin alpha 1)
- BIRC3 (baculoviral IAP repeat containing 3)
- ERO1A (endoplasmic reticulum oxidoreductase 1 alpha)
- ZSWIM6 (zinc finger SWIM-type containing 6)
- EIF2AK2 (eukaryotic translation initiation factor 2 alpha kinase 2)
- HSPD1 (heat shock protein family D (Hsp60) member 1)
- IGFBP4 (insulin like growth factor binding protein 4)
- PNRC1 (proline rich nuclear receptor coactivator 1)
- CSGALNACT1 (chondroitin sulfate N-acetylgalactosaminyltransferase 1)
- EEF1G (eukaryotic translation elongation factor 1 gamma)
- TPT1 (tumor protein, translationally-controlled 1)
- SPDYA (speedy/RINGO cell cycle regulator family member A)
- FTH1 (ferritin heavy chain 1)
- EXT1 (exostosin glycosyltransferase 1)
- BPTF (bromodomain PHD finger transcription factor)
- OSMR (oncostatin M receptor)
- ELL2 (elongation factor for RNA polymerase II 2)
- SLC38A2 (solute carrier family 38 member 2)
- EIF4G2 (eukaryotic translation initiation factor 4 gamma 2)
- SLC35F3 (solute carrier family 35 member F3)
- LRPPRC (leucine rich pentatricopeptide repeat containing)
- POLR2A (RNA polymerase II subunit A)
- GLG1 (golgi glycoprotein 1)
- GPC6 (glypican 6)
- SMC4 (structural maintenance of chromosomes 4)
- GLIS3 (GLIS family zinc finger 3)
- RPL19 (ribosomal protein L19)
- LDHB (lactate dehydrogenase B)
- IPO7 (importin 7)
- SMYD3 (SET and MYND domain containing 3)
- PARP14 (poly(ADP-ribose) polymerase family member 14)
- WDPCP (WD repeat containing planar cell polarity effector)
- MYO9A (myosin IXA)
- EREG (epiregulin)
- SOD2 (superoxide dismutase 2)
- ANP32B (acidic nuclear phosphoprotein 32 family member B)

Gene set: Cyclosporin A_A549
Cyclosporin A perturbation in A549 cell line (Tahoe Therapeutics)
